Set: Genes Up-Regulated In Non-myotonic Dystrophy Markers In Human Skeletal Muscle GSE48828
Species: Mus musculus
Database: Enrichr library HDSigDB Mouse 2021
Study: GSE48828
Set type: gene signatures collected for Huntington's disease research
Resource: https://www.hdinhd.org/

Genes (1280):
Utrn Osbpl7 Kdelr3 Sync Zscan20 Smg6 Mrps18c Ppp1r12b Dzip3 Gm2a Myo5c Ewsr1 Ankfy1 Slc6a1 Pdpr Plat Trmt11 Itih5 Glce Snca Cdh13 Flna Ednra Lama4 Aldh1a7
Kmt2d Med12l Lrig3 Wls Bbs2 Acad8 Trpm4 Jam2 Thbs4 Fads2 Ppic Eid1 Stx16 Hmcn1 Aldh7a1 Pcdhb7 Adam25 Asap2 Plcb4 Hmbox1 Cpped1 Ppp2r3a Adhfe1 Gpr21 Ttc8
Crebzf Vstm4 Nsrp1 Ucp2 Carns1 Idnk Plxdc1 Herc1 Lgi1 Tdrd1 Nudt12 Hrc Agl Ibtk Mtarc1 Plxnc1 Trdn Ntrk2 Arhgap42 Myh11 Zfp3 Bicd1 Slc41a2 Snx33 Foxn3
Cox15 Hyal4 Poglut3 Slc10a7 Hoxa9 Mpdz Tep1 Rbm24 P2rx6 Npy6r Srcap Srsf2 Wdr7 Dtx3 Mamdc2 Got1 Fam111a Chchd2l2 Fundc1 Sytl2 Epdr1 Vegfb Mef2c Wsb1 Ccdc88a
Ntn4 Nfib Per3 Rcan2 Mrtfb Rbm6 Cd109 Upf3a Slc36a2 Ltbp1 Pex7 Sgcd Tspan9 Adam23 Ret Fktn Rps6ka6 Setbp1 Retsat Itpr1 Gucy1a1 Zc3hav1l Casq1 Pigm Maml2
Dlat Kcnip2 Ifit2 Spred1 Zbtb20 Tmem117 Smarca2 Fgfr1 Csgalnact1 Cysltr2 Itpr2 Syne3 Rsrp1 Abi3bp Mfap4 Cbx5 Boc Nynrin Zdhhc11 Fap Rnf168 Luc7l3 Nsd1 Itga9 Tnrc6b
Islr Clstn2 Fancm Il16 Exog Mamstr Klf13 Rbm25 Sf1 Ctnnd1 Capn6 Ncald Ttc3 Fat1 Dop1a Lrrc17 Ctps2 Abcd4 Tm6sf1 Tnik Atp2b2 Malt1 Polr2a Lyst Chd3
Bckdhb Meox1 Itfg2 Mro Arhgef25 Trps1 Afdn Ralgapa1 Aqp4 Gnptab Obscn Nbeal1 Myo18a Mterf4 Ogt Ddr2 Stac3 Magi1 Agbl1 Dnajc28 Lrig2 Vps39 Aqp7 Map4 Nfia
Nicn1 Sptan1 Jarid2 Trim45 Uba5 Meox2 Akap13 Cdca7l Slc44a2 Psd3 Galt Ankrd29 Pus10 Skp1 Obsl1 Pdgfrb AW551984 Gprasp1 Mfap5 Pi16 Nf1 Atf4 Pcdhb16 Zc3h13 Tdrd6
Fbxo40 Dhx35 Unc50 Slc25a40 Slc29a2 Gabre Dnhd1 Ston2 Rcbtb2 Sec16b Gas7 Slc8a1 Serpinb12 Frk Nell2 Svil Ifi44l Ppp1r3c Slc24a3 Bicc1 Bdh2 Arhgap28 Hlcs Ncor1 Tmem119
Tlcd5 Sema5a Trim7 Grk5 Ccdc82 Tmem94 Prkx Sf3a3 Asb15 Madd Plekha5 Suds3 Dkk2 Atp7b Cacna1c Vps13c Col1a1 Heg1 Tbcel Abhd3 Plagl1 Med7 Fbn1 Phospho1 Rnasel
Itgb1bp2 Tgfb2 Clcn1 Runx1t1 Pkd2 Sparc Ebf1 Myh3 Sestd1 Mboat2 Wdr37 Vps13d Synm Rad51b Atp2a2 Kat6b Ptprb Hsdl1 Cplane1 Dgcr8 Ap4b1 Dip2a Gng2 Kbtbd3 Hspa2
Clec2f Rnpc3 Efhd1 Lrrc37 Slc25a34 Trim52 Ophn1 Ptcd2 Ift80 Pigl Srsf6 Ajuba Fth1 Rfx7 Prrx1 Mylk Tacc2 Sumo3 Lama3 Ppara Chd9 Cmklr1 Elapor2 Slc25a16 Pak1
Lancl1 Tmem144 Reep1 Srsf10 Csad Plec Dnmt3a Notch2 Rhoj Eml1 Olfml1 Col6a2 Nrep Inpp4a Oaz2 Abr Agap1 Zkscan8 Add3 Jaml Zxdb Fbxw2 Ggta1 Cyb5a Map1b
Matn2 Parp4 Mcm9 Snrnp70 Actn3 Glg1 Epb41l3 Dync2i1 Nipal2 Wdr11 Atrx Kntc1 Nap1l2 Slc45a3 Npnt Cep290 Rbfox2 Syne1 Tnnt2 Gjc1 Thy1 Asap1 Unc13b Smyd1 Lrrc49
Lbh E2f8 Btrc Xkr6 Adam21 Itga11 Igf2 Podn Pikfyve Tbc1d19 Selenbp1 Flywch1 Gen1 Bcl2 Kdm4a Aadat Capn3 Tpm1 Rttn Spry4 Nipal3 Ppfibp2 Npr2 Mllt11 Ddx17
Tpi1 Rad51ap1 Acta2 Secisbp2l Rbm14 Ank2 Hexim1 Tet1 Tcf4 Snrnp35 Ldlrad4 Atg2b Rnf152 Podxl Pcdhb17 Slc23a2 Nexn Ndst1 Marveld1 Tubgcp5 Fam78a Maged1 Dclk1 Rarb Mypn
Entpd5 Zdhhc7 Dnajc9 Ppp2r1b Hnrnpm Abca6 Rskr Luc7l Dock11 Phldb1 Aldh1a2 Spata25 Abhd10 Myom1 Tns1 Ly6g5b Kcnb1 Amt Aif1l Aldh5a1 Aspa Mphosph8 Rabgap1l Herc6 Rbms3
Coq3 Igf1 Cxcl12 Coq2 Ky Taf1 Caprin2 Kif13b Pcyox1 Txlnb Lpar6 Ncoa2 Fbp2 Lrp1b Mtss1 Dock1 Fxyd6 Nos1 Tmem161b Rtn4ip1 Camk2a Ccdc171 Erbb3 Arhgap35 Akap9
Pcdhb3 Usp54 Ackr3 Aak1 Mtr Myzap Ccdc80 Nek10 Wnt5a Aoc3 Klhl31 Mme Mtmr4 Angpt1 P2ry14 Acbd6 Mob1b Hnrnph3 Ifna14 P2ry13 Zmym3 Gramd1b Cdk6 Lrp2bp Resf1
Tmem8b Mroh7 Tamm41 Malat1 Sfrp4 Chd2 Mesd Lamc1 Mc4r Fbxo9 Dmxl1 Znrf1 Scp2 Dynll2 Prune2 Ddx42 Myh2 Slc38a3 Nrn1 Btbd9 Gsn Ifnar2 Fam217b Sesn3 Thrsp
Taf15 Tulp4 Baz2b Zscan30 Arhgef17 Lyrm7 Dock9 Pde5a Xpa Dst Eif2ak2 Exoc6 Slc25a4 Nav2 Adcy6 Dicer1 Tuba1a Aopep Cacna1s Slc2a4 Nrbp2 Cilp Nxpe3 Pcdhgc5 Traf5
Aoah Pdhb Parp14 Cobll1 Gk5 Abi2 Krtap26-1 Ebf3 Dld Cxcl14 Garnl3 Npy1r Ldhb Klhl13 Apbb3 Gab3 Klf12 Ckb Stk35 Tln2 Neb Rapgef2 Adam22 Lclat1 Ptgr2
Kmt2e Acot11 Arhgap24 Pcdhb18 Clasp2 Larp6 Lama2 Prss23 Frem1 Zfhx4 Calm1 Gpam Cmya5 Atp8b1 Tefm Itga8 C1qtnf3 Agbl3 Ptprm Rbak Ltbp4 Notch3 Bclaf3 Dchs1 Fli1
Mycbp2 Lgals3 Ddx46 Rbm5 Pik3c2b Ppp1r3a Cyp2e1 Trerf1 Mcee Mlec Dpf3 Rasgrp3 Gsk3b Polg2 Denr Sema3c Ttc14 Rad52 Hlf Vps52 Dusp10 Plcb1 Megf10 Ablim1 Ext1
Cyp4x1 Spin1 Atrn Cd34 Atm Trrap Pcolce Usp32 Srrm2 Mgst2 Ecm2 Det1 Rergl Klrg1 C2cd5 Taok1 Tbc1d16 Dyrk2 Nphp1 Gpc6 Naa40 Kif13a Pld1 Ccng2 Mylk2
Timp3 Asb14 Tmem135 Samd9l Gpatch8 Tmem168 Rapgef1 Nfix Tmem243 Cx3cr1 Brwd3 Chn1 Myh8 Huwe1 Adam19 Med23 Ep300 Mprip Rcan3 Dhrs1 Epm2aip1 Rph3al Abca9 Plk2 Kbtbd12
Ano1 Ampd1 Chrdl1 Pard3b Erc1 Rpl31 Gprasp2 Hdhd2 Kremen1 Mau2 Aig1 Ldb3 Zscan26 Naalad2 Ncam1 Ddx60 Pilrb2 Ptgdr Ctnna3 Col6a3 Tenm1 Ebf2 Tcf7l2 Mon2 Atf7ip
Ptprf Fn1 Map4k4 Grk3 Dmpk Ccl8 Nrp1 Dus4l Ncoa6 Smpdl3b G0s2 Zmat1 Sema6d Ccdc43 Fyco1 Bco2 Gfod1 Nhlrc2 Rc3h2 Fer Ccl11 Mylk3 Il17d Cpe Sspn
Plcd4 Ahnak Mtmr3 Hibch Ptprs Sdha Fat4 Chd6 Cntn1 Alg6 Mturn Nek9 Trip4 Pbx1 Bmper Nsd3 Slc40a1 Rasgrf2 Myh7 Ptpn13 Bdp1 Alg13 Trpv1 Rcsd1 Git2
Dip2b Ctdspl Myo5a Prkag2 Tnrc6a Asah1 Armcx3 Paqr9 Atp1b4 Htr1f Cdon Clasp1 Rimklb Slc35d2 Kmt5b Pnisr Nes Mbip Med24 Ccdc146 Gopc Slc38a6 Atxn3 Nrap Dglucy
Myom3 Slc18b1 Ccdc14 Gpr52 Nudt3 Glt8d2 Btd Plagl2 Myo9a Mboat1 Xpo4 mt-Nd6 Sumf1 Zfyve16 Ccnd2 Pdcd1lg2 Jkamp Iho1 Col6a1 Prrc1 Cirbp Ccr3 Pcid2 Herc2 Gria3
Cutc Btnl9 Kdr Arhgap21 Prickle1 Smim7 Cyb5d1 Hmgcs1 Adamtsl4 Pggt1b Filip1 Tshz2 Zxdc Nav1 Ttc5 Vamp1 Lrmda Cttn Nudt4 Eri2 Prxl2a Ankrd50 Ptgfrn Sidt2 Cped1
Coq10a Ppfibp1 Igsf9b Letmd1 Myo15b Flnb Raph1 Igip Mmp16 Sh3yl1 Neo1 Pmpcb Snrpn Mbtps2 Med13l Hectd4 Mbtd1 Aplnr mt-Nd5 Fzd4 Cald1 Mb Sypl2 Fras1 Sptbn1
Pfkfb1 Mtf2 Zhx3 Hspg2 Hnrnpa2b1 Bptf Scin Esyt1 Adck1 Limch1 Nptn Pogz Ptprd Slc18a2 Pfkm Galc Tead1 Lsm14b Cecr2 Gys1 Ppm1k Bhlhe41 Col5a2 Gpatch11 Lrp6
Lima1 Macf1 Amot Ctdsp2 Zeb2 Sorbs2 Extl1 Slc16a1 Ino80d Thbs3 Shpk Apobec2 Ankrd26 Rassf9 Ndufs1 Frem2 Tshz3 Lefty2 Myof Armcx4 Muc20 Eya1 Srsf9 Vdac3 Psen2
Ift172 Pou2f1 Pdxk Rbm39 Dtd2 Dennd11 Clcn5 Agk Atad1 Mphosph6 Ablim3 Shprh Entpd1 Sec31b Ep400 Engase Golgb1 Ccdc169 Fgf6 Mcts1 Slc35e3 Smad9 Adcy7 Mrc2 Usp40
Sh3kbp1 Pgm5 Abca1 Slc25a36 Prickle2 Tspan2 Rps6ka2 Myoz3 Ar Egfr Scrn1 Rassf2 Cubn Masp1 Tnrc6c Tom1l2 Smad2 Vps13b Anks1b Wdfy3 Slc25a12 Bmp5 Zfpm2 Pter Phospho2
Cdc42bpa Cd248 Marcks Ndufaf1 Fubp3 Rab9b Dync1i2 Pcbd2 Tespa1 Srsf5 Myo1d Hs3st5 Eif4h Catsper2 Myadm Art1 Trpc1 Suox Cdk5rap3 Cd93 Ifit1bl1 Phka2 Sumo2 Tmem182 Sorl1
Nipsnap3b Dop1b Efhc1 Efr3b Tob1 Marf1 Ppargc1a Sacs Ormdl1 Aspn Tubg2 Itgb6 Nnt Fry Col4a3 Map1a Jag1 Wnk1 Coq9 Ankrd16 Tspan18 Fzd8 Gpt2 Spata20 Pgap1
Atp8a1 Trak1 Pank1 Kmt2a Serinc5 Dgkh Filip1l Mdn1 Prex2 Ank3 Tpd52 Synpo2l Cd36 Enpp5 Rasa4 Col15a1 Ahdc1 Mdh1 Nrde2 Acad12 Gstk1 Myo6 Nr2f2 R3hdm2 Lsp1
Myom2 Papss1 Ahnak2 Hltf Dlg2 Usp48 Echdc2 Nid2 Apc Sppl3 Scn4a N4bp2l2 Kmt2c Pbx2 Palmd Cfap44 Cbl Clcn2 Ppwd1 Nsun3 Rbm43 Tuba1b Spry2 Bche Jak2
Daam1 Nsun6 Col4a5 Med12 Plcz1 Acox2 Dapk1 Tardbp Fus Gucy1a2 Sh3pxd2a Kalrn Rgn Fzd5 Myh6 Dock8 Rpl23 Fbxw7 A2m Ica1l Atp2b4 Igdcc4 Tfcp2 Prkd1 Clmn
Htt Ash1l Ints6l Srsf1 Jph2 Pomk Pls3 Arglu1 Aebp2 Rufy3 Dph6 Perm1 Arhgap32 Pdzd2 Lgals3bp Tcap Scn2b Rbm3 Lrba Abcc9 Sft2d2 Myh10 Gspt2 Calhm5 Pan3
Lrp1 Ormdl3 Tceal7 Fgl2 Accs Epb41l2 Cds2 Dlc1 Rhobtb1 Ets1 Itpkb Rfc3 Timp2 Fndc3a Ank1 Tmem74b Col3a1 Flrt2 Kcnj2 Tek Mrps25 Tmem47 Map2k6 Drosha Tmem63a
Ythdc2 Helz Slc15a2 Cep85 Acad11 Cpq Chrng Gab1 Rnf213 Shisa4 Cox20 Golga2 Myh7b Itfg1 Lasp1 Tnfrsf19 Xpnpep1 Tmem131l Gabbr1 Tet2 St8sia2 Rasal2 Ech1 Col1a2 Slit3
Togaram1 Rbms2 Ago1 Tpcn1 Asb10 Ccdc186 Sugp2 Arap1 Fez2 Apbb2 Adamtsl3 Itih4 Prr14l Scara5 Zbtb4 Nr2c1 Cnot6l Grb14 Mysm1 Kdm5a Arhgap29 Ugt3a2 Nin L2hgdh Tspyl5
Septin11 Cpeb3 Cav1 Amacr Pan2 Itga7 Lmo7 Scn4b Pcdhb13 Med13 Vwf Setx Lefty1 Six1 Setd4 Lamb2 Leng8 Snrpa1 Kif5a Agpat3 Ndufc1 Trio Dock10 Adcy4 Phldb2
Nbea Msl2 Hgsnat Slc12a6 Pdp1 Mss51 Lcor Fmo4 Ylpm1 Lrrtm4 Ccdc9b Msh2 Dsel Aasdh Igfbp5 Adat2 Tra2a Cep192 Kin Frmd6 Cd47 Asb1 Fam13c Crebl2 Dmxl2
Myl1 Ryr1 Chchd7 Inmt Elp4 Sema6c Relch Sertad4 Arhgap19 Osgin2 Unc119b Epg5 Gadl1 Inpp5b Tbc1d2b Cox18 Mbnl1 Saal1 Pcdhb19 Sbf2 Ppp1r2 Wdr6 Myot Adprhl1 Prrc2c
Birc6 Galnt17 Arid4a Cryzl1 Ifit3 Als2 Colgalt2 Adarb1 Nktr Plscr4 Sema6a Serpini1 Fbln5 Fmnl3 Pde7b Tapbpl Camk2g Lum Plekhh2 Rasa1 Tug1 Ifi44 Lsm8 Tnxb Vps13a
Med14 Slc49a4 Mettl14 Olfml2b Slc38a11
